# CRCGN009_HEPG2_24H:J04

Organism: Homo sapiens
Source: Harmonizome dataset Carcinogenome Chemical Perturbation Carcinogenicity Signatures
Set type: small molecule perturbation
Association: gene-small molecule perturbation associations by differential expression of gene following small molecule perturbation
Measurement: gene expression by L1000 assay

1-[2,2-dichloro-1-(4-ethylphenyl)ethyl]-4-ethylbenzene 2.59 um perturbation at 24 h in HEPG2 (Carcinogenome)

Increased expression (36):
ABCC5, UBQLN2, RPL39L, CYCS, MAP7, INPP4B, AGL, CCL2, ANO1, ADAM10, PPARG, UBE2A, NUDT9, NOTCH1, IKBKE, SOCS2, RAB11FIP1, IKZF1, CDC73, DYNLT3, RPAP3, CALB1, PFKL, KLC3, RRS1,
GRAMD4, NOL3, CENPX, AP1AR, PTPN7, TBC1D9B, TRA2B, BCCIP, PTBP3, WDR45B, HNRNPAB

Decreased expression (60):
- ST6GALNAC2 (ST6 N-acetylgalactosaminide alpha-2,6-sialyltransferase 2)
- LDHD (lactate dehydrogenase D)
- TLR4 (toll like receptor 4)
- CCNB2 (cyclin B2)
- GNAS (GNAS complex locus)
- OXA1L (OXA1L mitochondrial inner membrane insertase)
- KDM3A (lysine demethylase 3A)
- TSPAN4 (tetraspanin 4)
- MRPS2 (mitochondrial ribosomal protein S2)
- CAB39 (calcium binding protein 39)
- NRIP1 (nuclear receptor interacting protein 1)
- RPS4Y1 (ribosomal protein S4 Y-linked 1)
- DHRS7 (dehydrogenase/reductase 7)
- TLE1 (TLE family member 1, transcriptional corepressor)
- RNF167 (ring finger protein 167)
- HSD17B11 (hydroxysteroid 17-beta dehydrogenase 11)
- IDH1 (isocitrate dehydrogenase (NADP(+)) 1)
- HLA-DMA (major histocompatibility complex, class II, DM alpha)
- ZDHHC6 (zDHHC palmitoyltransferase 6)
- WASHC4 (WASH complex subunit 4)
- PECR (peroxisomal trans-2-enoyl-CoA reductase)
- SLC7A5 (solute carrier family 7 member 5)
- TSEN2 (tRNA splicing endonuclease subunit 2)
- SULT4A1 (sulfotransferase family 4A member 1)
- HPS6 (HPS6 biogenesis of lysosomal organelles complex 2 subunit 3)
- TKT (transketolase)
- HERPUD1 (homocysteine inducible ER protein with ubiquitin like domain 1)
- CHMP4B (charged multivesicular body protein 4B)
- FBXL12 (F-box and leucine rich repeat protein 12)
- RPL38 (ribosomal protein L38)
- TXNDC9 (thioredoxin domain containing 9)
- SNX11 (sorting nexin 11)
- TARBP1 (tRNA guanosine 2 -O-methyltransferase TARBP1)
- LGI1 (leucine rich glioma inactivated 1)
- UGDH (UDP-glucose 6-dehydrogenase)
- GDF15 (growth differentiation factor 15)
- IARS2 (isoleucyl-tRNA synthetase 2, mitochondrial)
- PCNA (proliferating cell nuclear antigen)
- EEF1B2 (eukaryotic translation elongation factor 1 beta 2)
- UBE3C (ubiquitin protein ligase E3C)
- RPL29 (ribosomal protein L29)
- RPL18A (ribosomal protein L18a)
- SMARCD3 (SWI/SNF related BAF chromatin remodeling complex subunit D3)
- IMPDH2 (inosine monophosphate dehydrogenase 2)
- PHB2 (prohibitin 2)
- POU3F2 (POU class 3 homeobox 2)
- POLL (DNA polymerase lambda)
- RPP30 (ribonuclease P/MRP subunit p30)
- LSM5 (LSM5 homolog, U6 small nuclear RNA and mRNA degradation associated)
- NDUFA9 (NADH:ubiquinone oxidoreductase subunit A9)
- YME1L1 (YME1 like 1 ATPase)
- HSD17B10 (hydroxysteroid 17-beta dehydrogenase 10)
- TUBA1C (tubulin alpha 1c)
- SF3A3 (splicing factor 3a subunit 3)
- SLCO1C1 (solute carrier organic anion transporter family member 1C1)
- NSDHL (NAD(P) dependent 3-beta-hydroxysteroid dehydrogenase NSDHL)
- BORCS8 (BLOC-1 related complex subunit 8)
- PEX11B (peroxisomal biogenesis factor 11 beta)
- SSR4 (signal sequence receptor subunit 4)
- CTSD (cathepsin D)
